Organism: Mus musculus
Source: Enrichr library TF Perturbations Followed by Expression
Set type: genes differentially expressed after knockdown, knockout, mutation or overexpression of the named gene
Resource: http://www.ncbi.nlm.nih.gov/geo/

Up-regulated or higher (168):
Arhgap32, Tent5b, Ltb4r1, Ube2m, Pdrg1, Acer1, H1f2, SAA3P, Setd1a, Haus1, Hoxc9, Alox12, Cd55, B3gnt8, Lrrc8d, Gas6, Calca, Slc35e3, Hexa, Isl1, Bfsp1, Aif1l, Bcl9l, Hoxc8, Calml3,
Slc2a3, Cited4, Ctnnbip1, Homer3, Retreg1, Gpt, Capn15, Gsta3, Tbl3, Fcgrt, Me1, Acer2, Calcb, Ccl4, Lce1c, Enpp5, Gpr107, Pitx1, Cluh, Serpina12, Rrp12, Cntn1, Necap2, Sdr16c5, Gdpd3,
Rcc1, Vegfd, Rab27a, Tfcp2l1, Mafg, Krt15, Etv4, Nfix, Rpl22, Pf4, Lgals3, H2ac11, Purb, F10, Mt4, Ang, Padi1, Uqcrc1, Vat1, Usp20, Prmt1, Insl6, Dpp3, Gsdma, Aldh16a1,
Ccl11, Slc25a28, Vps37c, Lce1b, Prrc2a, Ube2e2, Fam193b, Il1r2, Cldn3, Prxl2a, Fbxw9, Guca1a, Casp14, Smpd3, Git1, Cyba, Ddit4l, Fah, Tmem86a, Akt1s1, Sesn1, Chac1, Psmb9, Aldh2, Igf2,
Asb2, Otop3, Lce1d, Slc7a5, H2ax, Hrnr, Fam25a, Notch3, Ltf, Lamtor4, Cfl1, H19, Dnmt3l, Spint1, Krt84, Slurp1, Arl14epl, Csrp1, Anapc13, Fbp2, Fscn1, Mrm3, Slc27a3, Ndufb10, Aatf,
Mycl, Cenpv, Krt4, Tspan7, Gpaa1, Apoc1, Fetub, Ergic1, Dlx3, Ndufaf1, S100a3, Serpinb12, Slc30a1, Ascc1, Slc1a4, Grb2, Crnn, Prxl2b, Thoc3, Laptm5, Abcc3, Slc16a11, Psap, Alad, Gal3st1,
Slc6a8, Itga6, Ifitm10, DEFB103A, Acp7, Krt10, Sprr2b, Igfbp4, Nmu, Galnt6, Ski, Alas2, Dapl1, Cds1, Entpd3, Il20rb, Scnn1b, Atp10d

Down-regulated or lower (377):
Abcf1, Abcf2, Acaa2, Acadm, Acta1, Actn4, Actr10, Adi1, Adk, Adnp, Aim2, Aldh1a3, Alg8, Anxa1, Ap1s1, Ap3b1, Aqp3, Aqp5, Arf5, Arg1, Arl3, Arl6ip5, Arpc1a, Arpc5, Asns,
Atf4, Atic, Atp6v0c, Atp6v0d1, Barx2, Baz1a, Birc5, Blnk, Bmal2, Bod1, Bola3, Btg1, C1qbp, Capn2, Capns1, Caprin1, Capzb, Cav2, Ccndbp1, Ccng2, Cct2, Cct3, Cd44, Cd9, Cdc16,
Cdc20, Cdk4, Ceacam1, Cers2, Chmp2a, Cidea, Ckap2, Ckap2l, Clk1, Cmas, Cnep1r1, Cnn2, Col1a1, Col5a1, Cops7a, Coro1b, Cpe, Crtap, Csde1, Cse1l, Ctsc, Cttn, Dars1, Dctn3, Ddost,
Ddx47, Dhrs7, Dnajc24, Dnase1l2, Dsc3, Dsg3, Dstn, Dynll1, Eef2, Egln1, Eif2b1, Eif3b, Eif3c, Eif3h, Eif4g2, Eif5, Eif5a, Elovl1, Emc3, Emc4, Emd, Emp1, Emp3, Enpp1, Epha1,
Epha2, Ephx3, Eps8, Ercc1, Ergic3, Etfa, F3, Fam110c, Fam20a, Fam50a, Fcer1g, Fermt1, Fkbp2, Foxc2, Fstl1, Fth1, Fus, Gale, Gde1, Gdi1, Gid8, Gjb2, Gjb3, Gnb1, Gng12,
Gpr87, Gpx1, Gramd2b, Grhl3, Gsdmc, Gstk1, Gstp1, Gtf3a, H2bc15, H2bc7, Hacd2, Hadhb, Herpud1, Hexb, Hnrnpa2b1, Hnrnph1, Hnrnpk, Hoxa5, Hprt1, Hsdl1, Hsp90ab1, Hspd1, Htra1, Idh1, Idh3g,
Ift70b, Il13ra1, Il1a, Il24, Il36b, Inhbb, Ints13, Ivl, Kdelr2, Khdrbs1, Klhl9, Klk10, Klk11, Klk14, Krt23, Krt27, Krt34, Krt6a, Krt79, Lamc2, Lce3b, Lima1, Lpcat3, Lratd1, Lum,
Ly6d, Lypd5, Mal, Mat2a, Mboat1, Mdh1, Med21, Mettl9, Mgst1, Mif, Mlf2, Mmadhc, Mmp10, Mmp9, Mrpl10, Mrpl18, Mrpl53, Mrps25, Mrps26, Mrps33, Mtch2, Myh4, Myl12b, Naa10, Naca,
Napa, Ncbp2, Nckap1, Drg1, Ndufs2, Nfe2l2, Nhp2, Nip7, Nop2, Nop56, Nppb, Nsdhl, Nt5dc2, Nt5e, Nubp2, Nudc, Nudt4, Nudt5, Nxt1, Pak2, Parl, Pcbp1, Pcsk6, Pcyt2, Pdia4,
Pdpn, Pdzd11, Pfn1, Pgam1, Pgap2, Picalm, Pigq, Pigt, Pigu, Pim1, Plek2, Plin2, Plpbp, Pmm2, Pnrc2, Pofut2, Polr2d, Ppcs, Ppdpf, Ppic, Ppm1a, Ppm1g, Ppp1ca, Ppp2r1a, Ppp4r1,
Prdx3, Prelp, Prkrip1, Prss35, Psat1, Psma1, Psma7, Psmb7, Psmc2, Psmd13, Psme2, Pthlh, Ptprf, Rab1b, Rab38, Rab6a, Rab7, Ranbp9, Rars1, Rbbp7, Rbck1, Rbm3, Rbms1, Rdh12, Rhod,
Rnasek, Rnf11, Rnf4, Rpl22l1, Rpl6, Rpl7a, Rps3, Rras2, Rsl24d1, Ruvbl1, Rybp, S100a11, S100a7a, Sack1a, Sae1, Saraf, Sav1, Scel, Sdc1, Sdcbp2, Sdf2, Sec23ip, Selenof, Septin8, Serinc2,
Serpinb2, Serpinh1, Sfn, Sh3kbp1, Shisa5, Slc66a3, Smpd1, Smu1, Sncg, Snrpa, Snx2, Snx3, Snx5, Snx9, Xdh, Sox2, Sparc, Spc25, Spcs1, Sprr1a, Sprr3, Sqle, Sqor, Srm, Srsf5,
Stap2, Stx18, Suclg1, Sult2b1, Sumo1, Sumo2, Taf10, Tbrg1, Tcp1, Tgfa, Thoc7, Timm8b, Tjp2, Tmed2, Tmed3, Tmed9, Tmem126a, Tmem242, Tmem50a, Tmem9b, Tmigd1, Tmpo, Tmprss11a, Tmprss4, Tnfrsf12a,
Top1, Tox4, Tpm3, Tra2b, Tram1, Trappc4, Trex2, Tsc22d1, Tspan3, Tspan9, Twf1, Ubb, Ube2q2, Ube2v1, Uck2, Ufsp2, Uqcrb, Vamp5, Vamp8, Vmp1, Wbp11, Wdr73, Wipi1, Ybx3, Yeats4,
Ywhaq, Zdhhc13

Gene list: ATF2 KO MOUSE GSE9328 CREEDSID GENE 2544
Study: GSE9328
